CPC004 HCC515 24H-geldanamycin-10.0
Homo sapiens, Enrichr library LINCS L1000 Chem Pert

Set type: genes differentially expressed after treatment with a drug or compound
Resource: https://clue.io/

Up-regulated or higher (97):
- CENPC (centromere protein C)
- GGCX (gamma-glutamyl carboxylase)
- ARHGAP25 (Rho GTPase activating protein 25)
- CNTN2 (contactin 2)
- TFCP2 (transcription factor CP2)
- HNRNPA3 (heterogeneous nuclear ribonucleoprotein A3)
- PPP1R14D (protein phosphatase 1 regulatory inhibitor subunit 14D)
- HSP90B1 (heat shock protein 90 beta family member 1)
- CFLAR (CASP8 and FADD like apoptosis regulator)
- CD40 (CD40 molecule)
- IGFBP1 (insulin like growth factor binding protein 1)
- LHX1 (LIM homeobox 1)
- LINC03124 (long independently transcribed non-coding RNA 3124)
- ARHGEF12 (Rho guanine nucleotide exchange factor 12)
- DTNA (dystrobrevin alpha)
- RPA2 (replication protein A2)
- LMO4 (LIM domain only 4)
- IGHM (immunoglobulin heavy constant mu)
- PHGDH (phosphoglycerate dehydrogenase)
- INF2 (inverted formin 2)
- NFATC4 (nuclear factor of activated T cells 4)
- NAXD (NAD(P)HX dehydratase)
- CHERP (calcium homeostasis endoplasmic reticulum protein)
- POLD4 (DNA polymerase delta 4, accessory subunit)
- NPDC1 (neural proliferation, differentiation and control 1)
- UBE2L6 (ubiquitin conjugating enzyme E2 L6)
- SNTB2 (syntrophin beta 2)
- ZNF362 (zinc finger protein 362)
- CD4 (CD4 molecule)
- LSM14A (LSM14A mRNA processing body assembly factor)
- TMEM230 (transmembrane protein 230)
- STIMATE (STIM activating enhancer)
- CUL5 (cullin 5)
- AMELX (amelogenin X-linked)
- ABCA1 (ATP binding cassette subfamily A member 1)
- C11orf71 (chromosome 11 open reading frame 71)
- VPS26C (VPS26 endosomal protein sorting factor C)
- VCAM1 (vascular cell adhesion molecule 1)
- KARS1 (lysyl-tRNA synthetase 1)
- AKAP7 (A-kinase anchoring protein 7)
- FERMT2 (FERM domain containing kindlin 2)
- DRD1 (dopamine receptor D1)
- FBXO11 (F-box protein 11)
- BSPRY (B-box and SPRY domain containing)
- PRCP (prolylcarboxypeptidase)
- EI24 (EI24 autophagy associated transmembrane protein)
- CRTAP (cartilage associated protein)
- RASGRF1 (Ras protein specific guanine nucleotide releasing factor 1)
- DACT1 (dishevelled binding antagonist of beta catenin 1)
- TCF12 (transcription factor 12)
- DPH5 (diphthamide biosynthesis 5)
- NREP (neuronal regeneration related protein)
- IL16 (interleukin 16)
- IGFBP2 (insulin like growth factor binding protein 2)
- HSPH1 (heat shock protein family H (Hsp110) member 1)
- ZW10 (zw10 kinetochore protein)
- DTL (denticleless E3 ubiquitin protein ligase adapter)
- CCL25 (C-C motif chemokine ligand 25)
- AKR7A2 (aldo-keto reductase family 7 member A2)
- CASP10 (caspase 10)
- MOG (myelin oligodendrocyte glycoprotein)
- COPS8 (COP9 signalosome subunit 8)
- BMP7 (bone morphogenetic protein 7)
- ZNF586 (zinc finger protein 586)
- PGRMC1 (progesterone receptor membrane component 1)
- GPER1 (G protein-coupled estrogen receptor 1)
- SEC61A2 (SEC61 translocon subunit alpha 2)
- DPM2 (dolichyl-phosphate mannosyltransferase subunit 2, regulatory)
- CASQ2 (calsequestrin 2)
- CHRDL1 (chordin like 1)
- EML3 (EMAP like 3)
- MNAT1 (MNAT1 component of CDK activating kinase)
- DVL1 (dishevelled segment polarity protein 1)
- ENPP1 (ectonucleotide pyrophosphatase/phosphodiesterase 1)
- CNTN1 (contactin 1)
- AGPAT5 (1-acylglycerol-3-phosphate O-acyltransferase 5)
- ATP5MG (ATP synthase membrane subunit g)
- EIF1AX (eukaryotic translation initiation factor 1A X-linked)
- ADCYAP1 (adenylate cyclase activating polypeptide 1)
- CNDP2 (carnosine dipeptidase 2)
- CAMSAP1 (calmodulin regulated spectrin associated protein 1)
- AFF1 (ALF transcription elongation factor 1)
- EIF3A (eukaryotic translation initiation factor 3 subunit A)
- C1orf56 (chromosome 1 open reading frame 56)
- HAVCR1 (hepatitis A virus cellular receptor 1)
- CFH (complement factor H)
- PTK2B (protein tyrosine kinase 2 beta)
- CR2 (complement C3d receptor 2)
- CBFA2T2 (CBFA2/RUNX1 partner transcriptional co-repressor 2)
- P2RY13 (purinergic receptor P2Y13)
- CDC42 (cell division cycle 42)
- DICER1 (dicer 1, ribonuclease III)
- CYP2A7P1 (cytochrome P450 family 2 subfamily A member 7 pseudogene 1)
- GAPDH (glyceraldehyde-3-phosphate dehydrogenase)
- MELK (maternal embryonic leucine zipper kinase)
- AURKA (aurora kinase A)
- CDC14B (cell division cycle 14B)

Down-regulated or lower (207):
ABCC3, ABHD2, ABHD5, ACO2, ACTG1, ADAR, ADCK2, ADGRA2, ADGRE3, ADI1, ADSS2, AKIRIN2-AS1, AKR1A1, AKTIP, ALAD, ALOX12, ALOX12B, ALOX5, ALX3, AMBRA1, AMD1, AMH, ANKRA2, ANKRD12, AP1M2,
AP3S2, APOA1, APOC4, APOE, APP, APRT, ARF6, ARHGAP15, ARHGAP26, ARL1, ARL2, ASGR2, ASNS, ASPH, ASTN1, ATN1, ATP2A3, ATP6V1D, B4GALT7, BACH1, BAHCC1, BCAP29, BCL6, BCLAF1, BHLHE40,
BICC1, BICD2, BOP1, BTBD3, CA4, CACNA1I, CACNB2, CACNG4, CAD, CARMIL1, CASK, CD36, CD3E, CDC16, CDC27, CDC40, CDC42EP3, CDCP1, CDK2, CDKL3, CETN3, CHRNA4, CHRNG, CIAO3, CIB2,
CIZ1, CNOT4, COX5B, CPOX, CREBL2, CRNN, CSNK1A1, CTNS, CYBB, CYP3A43, CYP51A1, DAXX, DBN1, DCAKD, DDX18, DEGS1, DIP2A, DKK3, DLEC1, DPT, E2F4, EED, EGFR, EIF4EBP1, ELOVL5,
EPB41L1, ESYT1, ETAA1, FAIM, FAM149B1, FAM50A, FGFR1, FOLH1, FTCD, FUBP1, FXYD3, GABBR1, GABRG2, GAD2, GARNL3, GAS7, GDPD5, GFER, GIP, GK, GNL3L, GPR22, GPR65, GPRASP3, GPX1,
GPX7, GRIA3, GTF2E2, GUCY1A2, H2AC4, H2AC6, HAL, HAUS7, HCN2, HDAC6, HEBP1, HEMK1, HES1, HFE, HLA-DRA, HOMER2, HPCA, HTR5A, IGF1R, IKBKE, IL17RC, IL1B, IMPG1, KCNJ12, KCNJ5,
KCNK15, KHDC4, KIF14, LAGE3, LCOR, LHX2, MACF1, MAP1LC3B, MBTPS1, NALF2, NENF, NOLC1, NR1H2, OXA1L, PLCB3, PLEKHH3, PLXNA1, PNMT, POLR1HASP, PPWD1, PSMG1, PTPRC, PTPRF, PVR, PXN,
RAB27A, RAB31, RELB, RFX5, RPL18, SACK1E, SATB1, SH3BP5, SIKE1, SLC37A4, SMNDC1, SSTR3, STAT5B, TBKBP1, TFAP2A, TOR1A, TRAM2, TSPAN4, UTP25, XBP1, ZNF10, ZNF839, ZNF84, ZNF93, ZNHIT1,
ZNRF4, ZP2, ZRSR2, ZSCAN12, ZSCAN16, ZYX, ZZEF1
